Organism: Homo sapiens
Source: Enrichr library LINCS L1000 Chem Pert
Set type: genes differentially expressed after treatment with a drug or compound
Resource: https://clue.io/

Up-regulated or higher (9):
CCDC85B, ADI1, H1-2, EYA1, CXADR, TFRC, APBB2, H2AC6, ARG2

Down-regulated or lower (34):
CEACAM6, NMI, SPATS2L, OLFML3, LY6E, IGFBP3, SEZ6L2, TNNT1, RBPMS, FGG, VCAN, VCAM1, AQP3, EDN1, TFPI2, VAV3, DNAJC12, JADE2, DKK1, RGS2, GRB14, TNFAIP6, HMOX1, CCL2, CST1,
C5, PTGS2, AKR1C2, CXCL14, ARL4C, FGB, TM4SF1, CD24, RAP1GAP

Gene set: LJP008 A549 24H-I-BET151-0.37
